MKNK1 knockdown 96h A375
Homo sapiens, Enrichr library L1000 Kinase and GPCR Perturbations

Set type: genes differentially expressed after knockdown, knockout, mutation or overexpression of the named gene
Resource: https://clue.io/

Up-regulated or higher (300):
ABCD2, ABL2, ACE, ADAM3A, ADAMTS20, ADRA1A, AGBL3, AKIRIN2-AS1, ALX4, AMELX, ANKMY1, ANKRD36BP2, ASCL2, ATP11A, ATXN7L1, BPESC1, BPNT1, BRSK2, C19orf73, C9ORF38, CATR1, CCAR2, CCDC144A, CCR4, CDH20,
CDK3, CDY1, CEACAM4, CFAP43, CFAP46, CHRNA4, CHTOP, CLDN14, CLEC4A, CNTNAP3B, COA7, COLGALT2, CPLX2, CREB3L1, CREBBP, CRHR2, CTAGE1, CTAGE11P, CTIF, CYLC2, DBF4B, DCAF13, DCAF8, DCP1A, DCTD,
DDX4, DEF8, DELEC1, DGKQ, DHDDS, DHX15, DIAPH2-AS1, DOCK3, DOCK5, DOT1L, DRD3, E4F1, EDC3, EEF1A1, EIF2S1, ELK4, ELOA2, ENOX2, EPM2A, EXOC2, EXOG, F2RL2, F2RL3, FAM182B, FAM204A,
FASTKD4, FBXO4, FBXW10B, FCGR1A, FGF8, FLJ13224, FOXC2, FSCN2, G6PC2, GAD2, GAGE1, GAN, GBX2, GCM2, GGA3, GLRA1, GLRA3, GNAT2, GNRHR, GON4L, GP5, GPR135, GPR176, GPR37L1, GPR75,
GRIN1, GTPBP10, H2BC15, H4C7, HCG4B, HCN2, HCRTR1, HEMK2, HERC4, HES2, HEXA-AS1, HLCS, HNRNPA3P1, HRH4, IFNA8, IL15, IMPG1, ISYNA1, IVD, JHY, KANK3, KCNC2, KCNH1, KCNK13, KCNV2,
KIAA0087, KIF25, KIF25-AS1, KIR2DL4, KRT33B, KXD1, LAMB4, LANCL2, LARP7, LBX1, LCOR, LIG3, LILRA1, LINC00588, LINC00652, LINC00837, LOC100131298, LOC100505960, LOC1720, LOC220077, LPAL2, LY6G6E, LZTS3, MAG, MAGEB4,
MAP2K5, MAPK4, MAU2, MLL4, MLLT1, MMP27, MORC2, MOSPD1, MSH4, MTMR7, MTOR, MTPAP, MYH3, MYL4, MYL5, NADK, NAGPA, NCR1, NEURL1, NFATC1, NLGN4Y, NMUR1, NOL10, NOP14-AS1, NOX3,
NPHP1, NSUN7, NUP214, OAZ3, OGT, ONECUT1, OR2F2, OR2J2, OR2W1, OR7E24, OR7E87P, ORC5, P4HTM, PAOX, PAPOLB, PARP6, PASK, PCDHB17P, PCDHGA3, PCDHGB6, PDCD1LG2, PDE5A, PEX10, PHAF1, PIGC,
PIWIL1, PKD1L1-AS1, PKD2L2, PKNOX1, PLA2R1, PML, POU1F1, PPARA, PPEF2, PPIAL4A, PRDM9, PSORS1C1, PTH, PTPN21, PVT1, PWP1, RAB9BP1, RAD21L1, RAD51D, RAP1GAP, RASAL2, RBMXL2, RBPJL, REPS1, RFPL1,
RNF17, RPL23A, RPL39, RPL41, RPL7A, RPLP1, RPS18, RPS23, RPS24, RPS3A, RPSA, SAP30L-AS1, SCN8A, SCRN3, SCRT1, SETD4, SIAH1, SIGLEC9, SLC25A31, SLC4A10, SLC6A6, SLC8A1, SMG7-AS1, SMIM2, SNX29P2,
SOX30, SPACA1, SPATA31C2, SPATA31F2P, SPICE1, SPO11, SPSB3, SSX5, STEEP1, SYT5, TAB1, TAS2R8, TBL1Y, TDRKH, TEK, TEX12, TEX13A, THAP9, TIGD6, TLR4, TNP2, TONSL, TRBV10-2, TRIP11, TRMT44,
TRPC5, TTYH1, UBE2L3, URB1, USP10, VENTXP1, WHR1, WIF1, WSCD2, XIAP, XYLB, YIPF3, ZBTB14, ZBTB33, ZMYM6, ZNF157, ZNF174, ZNF205-AS1, ZNF280B, ZNF287, ZNF355P, ZNF613, ZNF749, ZNF80, ZPR1P1

Down-regulated or lower (300):
JPH2, MAL, DSCAM, FUZ, PDE4C, KCNH4, GCGR, PRAMEF12, TCP10L, DCLRE1B, MSH3, CNPY2, KRT19P2, ROS1, SPIB, CACNG5, RLBP1, FGF16, MLYCD, TTC22, EFR3B, CHST3, PPFIA2, THRA, EMC3,
LBR, BNIP1, PFN1, SLC25A42, PAICS, MTNR1A, PATZ1, PRKN, CAMK2G, ARRB1, TUBA8, RND1, VDAC1, PAK1, CFAP70, OR1D2, KCNG1, DAB1, DNAJA4, GLI1, CCDC28A, LOC729799, ADAM20, POU2F2, KSR1,
CDH8, ARR3, KRTAP5-9, GRM1, KLHL28, HNF1B, KHDRBS1, CAPN1, PPP1CB, BIN3-IT1, MTF1, MPP2, MAP3K9, RAB3IL1, MTTP, FGF3, MYO1C, ABCG4, MKRN3, BRF1, DLX6, IFNA7, MAS1, KRT12, ZAP70,
ARL6IP4, LOC730227, CST8, RPS29, PADI1, PAPPA2, FLRT1, OSBPL7, AGPAT3, MAZ, KCTD2, PXN, NUP188, TMEM151B, S100A5, IFNA6, FAM162A, SPATA2, TSC22D4, FAM106A, GPR50, C1QL1, FAM234B, PCSK7, ARF3,
DRC4, DNM1, TTC39A, CAT, KIF1C, RAMP3, BMP3, RALGAPA1, ZBTB48, CASZ1, MUC8, IKZF4, CABP2, VAPB, SH3BP1, CD5, MYL7, APC, CCDC30, PACC1, ARHGEF40, TBKBP1, DIS3, GRIK1, FMO6P,
FRS3, ALG12, ZNF778, ANXA2P3, POU3F1, ADARB1, SKP1, OR2S2, ZNF221, ADAM8, LOC100506571, NUP98, TCF12, SIX5, OBSCN, PLA2G2E, HDAC7, PIN1, NECTIN1, TSC22D2, SEMA4F, UPK2, GJB3, SHARPIN, GNG13,
GDF11, PRX, ZNF410, CD5L, THTPA, OR2H2, NDUFV2, SYT12, OR1F2P, JAK3, CFL1, PDLIM7, POU6F1, CRX, FAM110D, ATP6V0A4, EDA, LIMD1, NRG2, ACTR6, PRKY, PAPPA, PYGL, APBA1, RGS6,
BCAS4, BLVRA, CHMP4A, AOC4P, ETV3, ERN2, HTT, IL22, PPP2R5B, MANEA, CHRNE, FGF17, SAA3P, TRIM9, ZIC4, SLC26A1, DMPK, MYL10, PLCB2, OASL, SCNN1G, WRNIP1, SRCAP, LMX1B, LOC100507164,
RNF208, TCN2, PLAAT2, DGCR11, IGSF9B, FZR1, ALX3, PHLDA3, MIIP, ZNF197, HCG26, MRPL44, LOC100294145, CLTA, UBXN1, SGK2, RNF31, OR7A17, BECN1, ACACB, ABCC1, CNTNAP1, HIF1AN, SIK2, BAP1,
HYDIN, POLR3F, HTR5A, ARHGAP33, TMCO1, HCP5, CIDEC, RNH1, KRT37, OPRK1, KIAA1614, LOC100131510, VPS53, PLCB1, NECAB3, TRPV4, MXD3, CDC25A, FBXL18, TAAR3P, ZNF783, RAB35, OR10C1, KIR3DX1, NPFFR1,
ILK, GLB1L, CTTN, GAPVD1, UNC45A, KRT38, MAP3K10, PFKFB4, CADM3, MMP17, CBR4, ANKLE2, CSNK1G3, MEPE, TRAF3, TIMP1, LOC145678, MDFI, ANP32CP, DSCC1, IBA57, UBE2L6, OR10J1, HEYL, RFX3,
GABARAPL2, PDZD7, CTSL, ARFGAP2, LOC100129648, GRWD1, SLC35C1, HIF3A, SMO, TNFRSF21, SH3BP2, APOL6, KCNAB3, GDF5, CHRD, PIK3C3, ATP6V1D, IL2RA, TRH, SOX15, GIPR, GTF2A1, ATAD2B, ARL4D, RPS6
